eldeline
Homo sapiens, DSigDB

Evidence: expression signature from Connectivity Map microarrays

Down in HL60 cells (1):
LINC00273

Down in PC3 cells (7):
- DDX17 (DEAD-box helicase 17)
- WNK1 (WNK lysine deficient protein kinase 1)
- TMPO (thymopoietin)
- SPEN (spen family transcriptional repressor)
- MET (MET proto-oncogene, receptor tyrosine kinase)
- LINC00273 (long independently transcribed non-coding RNA 273)
- MAP4 (microtubule associated protein 4)
